# SARS-dORF6_72Hour_23935999_GSE47962

Organism: Homo sapiens
Source: Harmonizome dataset GEO Signatures of Differentially Expressed Genes for Viral Infections
Set type: virus perturbation
Association: gene-virus associations by differential expression of gene following viral infection
Measurement: gene expression by microarray

Increased expression (300):
HES4, CCT3, CDYL, NFKB2, ZNF281, SLC25A32, CAPN3, DHX36, SLX1A, CBR3-AS1, POLR3D, ZNF79, DEDD, RDH11, ITPKC, RIOK3, ELOVL5, CEBPG, RNF115, FLCN, CDV3, HES1, ZBTB43, ALG2, PARP12,
WDR73, LETMD1, LURAP1, CHKB, CHFR, CASP9, NSUN4, CSRNP2, ZNF280D, YRDC, FEM1A, MET, ZNF544, ZBTB11, CCDC93, HIVEP1, PPP1R15A, ADPRS, DUSP16, PML, CEP95, KLHL23, AP5B1, BDKRB1, CCND3,
ARRDC4, DNAJC27, TBC1D3F, GPRASP2, MFSD6L, BABAM1, NFKBIB, NKRF, RNF19B, MED26, UBXN2A, SDSL, NFKBIE, FNIP2, BRPF1, MBD1, PHAF1, TNIP1, HLA-A, TBC1D22B, LYSMD2, ARRDC2, ASB7, SMG1, OTUD3,
INO80, HCG18, FOSL2, N4BP1, ESYT2, C19orf18, AFF4, OGA, PELI1, CSRNP1, MGAT5, USP54, PUS7, SNRPB, MBP, ZCCHC8, TLCD1, HARBI1, MXD1, UBC, TMEM234, MCPH1, SNX9, PAOX, TIPARP,
TENT5A, WHAMM, ZFYVE1, ENOSF1, UBB, PPP2R5B, LRRC37B, GGA3, METTL22, CDC42EP2, ZNF324, GSTP1, MICB, PISD, NF1, SNHG12, DUSP3, ITSN2, ZNF627, SETD4, MARK1, PDP1, UBAP1, DUSP8, ZMYND15,
EMSY, SOCS3, SLC3A2, SMG1P1, HSCB, GRHL3, ZYG11A, WDR4, CRB3, STYK1, NUP58, PPFIA1, TRAF2, HCN3, AP1G1, AKAP8, HLA-B, TNFSF13, BCL10, PLD6, UAP1L1, GTPBP2, TIMP1, NTMT1, DYRK1A,
WDR5, CRTC2, TICAM1, TNFAIP3, DUSP23, STK40, NDUFS4, HAPSTR1, SPRING1, HSPBAP1, GNG5, SSTR2, MOSMO, ARID3B, SRSF2, TIGD6, SPRY1, EGR1, LOC729737, TNFRSF10A, RNF169, PBX2, HSPA4, FNBP1, NAA16,
KMT5A, PXDC1, ZNF175, PLA2G4C, LGALS8-AS1, LAT, MRPL55, SHISA2, ATG7, RUFY1, GOLGA6L9, TOM1L2, MTG1, PTP4A2, IRAK2, FIBCD1, CBFA2T2, SECISBP2, EHD4, RANGAP1, HSPA6, OSGIN1, POLR3C, GPN2, RELL2,
MAFG, LIN52, NFS1, HSH2D, IL15RA, FICD, CLEC18B, ZC3HAV1, DENND5A, PSMF1, TMEM141, BRD8, BMAL1, TRPV1, CXCL2, LARGE1, TP53BP2, FHL3, FBXO6, SNX11, RPP38, CFLAR, BTN2A2, NKAIN1, RMC1,
SESN2, MEX3C, IQCN, CTC1, IRAK4, EMC9, NDST2, USP42, TXLNG, ATF4, NEK8, IKBKG, FASTKD5, AHI1, CFB, SIDT1, EDC3, CCNL2, DDX55, CCDC117, FOS, TYMP, NFKBIL1, NEU1, DECR2,
SHC2, FCHSD2, HIVEP2, GRWD1, H4C16, PSMB8, NFKB1, ZNFX1, HLA-C, AHSA2P, PRKCH, PPM1D, AVL9, ATAD3B, RBM19, ITPR1, NPTX1, TRAF1, CC2D1B, IARS1, MAP3K14, ZBTB48, DNAJB1, ADAR, GUSBP15,
CTU1, PPP1R15B, SQSTM1, SYNRG, RBMS2, EXOSC4, LEMD3, CDK13, APOBEC3F, ZFYVE26, DNAJC1, MINDY2, PKNOX1, ZBTB2, IRF7, SMNDC1, PPIF, FAM86C1P, PHACTR4, SLC26A6, ARMH3, ATP6V0A2, RASEF, H2AC17, HLA-H

Decreased expression (300):
LAPTM4A PFDN5 WWOX APBA1 CCDC91 PRMT2 RPL31 METTL15 RPL14 DET1 BCKDHB IL20RA CCNY UACA FLYWCH2 KIF2A TMEM33 RPL34 LPAR3 NUBPL RPA1 TP53TG3 BAALC RPS6P6 RAC1
CTNND1 MCM8 LEPROTL1 CBX1 BANF1 CCDC66 STX18 COA3 RNF113A PCM1 FAM161B PARN NTPCR KRT5 MRPS9 TERF1 CMC1 PDCD6IP SSR2 RAB4A NHLRC2 SEMA6D RBIS SEC13 PAQR7
ELOF1 PLEKHA1 REXO2 DNAJC3-DT THRAP3 MDFIC ATP6AP1L NEBL DYM NDUFS6 GTF3C6 TLN2 CREBL2 TMEM209 SLC39A11 EPM2AIP1 SGK3 HDHD2 VPS4B SETD3 FAM216A KIAA0586 TATDN3 UPF3A ASB9
IFT38 SOX1 UBE2K ARHGEF28 GUF1 HMGN2 GCNT1 PDCD4 ZNF664 CCDC28A ROCK1 TOMM20 EMC4 DPY19L1 NUDCD2 CHID1 RPS3A RBM27 PERP RPL26 KTN1 NDUFB6 TMEM218 DRC8 TSPAN31
TM9SF2 HS2ST1 SNHG32 PSD3 RPS15A PRNP RAB6C MPPED2 THOC3 EXOC4 TDP2 CCDC125 HEATR5B PTGR2 AKAP6 SPIN4 TMEM79 ATP5MC2 CENPP MRNIP RPS7 PSME3IP1 FAM177A1 RAET1E GMCL1
C15orf61 VDAC1 APMAP NAAA GABPB1-IT1 TSPAN17 RNASE4 MRPL43 COMMD9 RTN4 NDUFA1 SNX18 RMI2 RDX SERTAD4-AS1 CAST POLR3GL TRMT1L C4orf17 LOC641746 H3-3A PRSS12 RPL21P44 ZNF830 SRSF8
HACL1 SLC25A19 PPP2R5C PKIA ZNF436-AS1 GNAI1 RPL9 GM2A MCM3 SLC26A1 SGMS1 PYCARD C17orf58 SORT1 RAB33B VWA5A SEPHS1 BOD1L1 PDRG1 LOC257396 COL21A1 ZFP14 BCAP31 ISCA2 ACTR2
GOLPH3L HLA-DPA1 CRYBG3 LOC493754 ACTR3B ATP2B4 BLCAP DERA LYPD3 F12 FDXACB1 RAD21 OPN1MW LYPLA1 LINGO1 IL13RA1 ARB2A PFN2 NDRG1 NPL GRAMD1C METTL9 CERT1 RARS2 RPS6
RETSAT CCDC43 SEPTIN10 WBP1L LOC100132167 C12orf56 ZNF850 EEF1A1 MMS19 NFASC MTAP PPCS ZAR1 AGL MTA3 PBXIP1 OSBPL6 NMNAT1 MAPKAPK5-AS1 KBTBD4 ZCWPW1 LOC344967 RB1 MOB1A GNAQ
TAX1BP1 SCD5 LYRM7 NAP1L1 AKR7A3 RPS25 GLRX2 RADX QDPR DDX19A MACROD2 C8orf76 UFC1 LSM6 C2orf15 MACIR DHFR2 GFER ERLIN1 GCSH CTTNBP2NL EXD2 GID8 SEC11A SPG21
NCAPD3 LAMP2 HARS1 PEX11G PIGC REEP3 KPNA3 CENPH RB1CC1 ZNF616 TUBGCP5 TCFL5 MAP7D3 NAP1L4 NUCKS1 MRPL30 SLC35A5 FAM149B1 EXOSC7 CEP57L1 TBCEL DNM2 IPO5 GLYAT CSTF2T
LOC100130433 CMPK1 DHRS4-AS1 EPHA1 TMEM41A SLC25A38 C8orf33 IGIP TTYH1 GMPR2 KCNK6 ABCB10 USP1 ANP32CP TOMM22 AKR7A2P1 RPL15 THNSL1 PPP2R5E BLVRA HMGN3 PRPS2 DCTD TACSTD2 DDX6

Study: GSE47962
Link: http://www.ncbi.nlm.nih.gov/geo/query/acc.cgi?acc=GSE47962
